# LJP008 HCC515 24H-CGP-60474-1.11

Organism: Homo sapiens
Source: Enrichr library LINCS L1000 Chem Pert
Set type: genes differentially expressed after treatment with a drug or compound
Resource: https://clue.io/

Up-regulated or higher (129):
- ITK (IL2 inducible T cell kinase)
- TMOD1 (tropomodulin 1)
- BBLN (bublin coiled coil protein)
- PHLDA1 (pleckstrin homology like domain family A member 1)
- CD8A (CD8 subunit alpha)
- PLIN1 (perilipin 1)
- TIMP3 (TIMP metallopeptidase inhibitor 3)
- ATXN1 (ataxin 1)
- CCL5 (C-C motif chemokine ligand 5)
- GPNMB (glycoprotein nmb)
- SEL1L3 (SEL1L family member 3)
- NKG7 (natural killer cell granule protein 7)
- PDZK1 (PDZ domain containing 1)
- ACP5 (acid phosphatase 5, tartrate resistant)
- ELF3 (E74 like ETS transcription factor 3)
- ENO2 (enolase 2)
- SLC67A1 (solute carrier family 67 member 1)
- GALNT12 (polypeptide N-acetylgalactosaminyltransferase 12)
- TNS1 (tensin 1)
- CCN2 (cellular communication network factor 2)
- EGR2 (early growth response 2)
- FOSL1 (FOS like 1, AP-1 transcription factor subunit)
- ME1 (malic enzyme 1)
- SEPTIN8 (septin 8)
- KCNMA1 (potassium calcium-activated channel subfamily M alpha 1)
- IL2RB (interleukin 2 receptor subunit beta)
- UPF3A (UPF3A regulator of nonsense mediated mRNA decay)
- GOLGA8B (golgin A8 family member B)
- UCHL1 (ubiquitin C-terminal hydrolase L1)
- MXI1 (MAX interactor 1, dimerization protein)
- FCGR3B (Fc gamma receptor IIIb)
- CPA3 (carboxypeptidase A3)
- GPX3 (glutathione peroxidase 3)
- CD52 (CD52 molecule)
- STEAP1 (STEAP family member 1)
- TNNT1 (troponin T1, slow skeletal type)
- TGM2 (transglutaminase 2)
- HOMER1 (homer scaffold protein 1)
- PGGHG (protein-glucosylgalactosylhydroxylysine glucosidase)
- CD3D (CD3 delta subunit of T-cell receptor complex)
- ZBTB35 (zinc finger and BTB domain containing 35)
- PLVAP (plasmalemma vesicle associated protein)
- TENT5A (terminal nucleotidyltransferase 5A)
- CD48 (CD48 molecule)
- ECM1 (extracellular matrix protein 1)
- EMC3 (ER membrane protein complex subunit 3)
- FABP4 (fatty acid binding protein 4)
- GBP1 (guanylate binding protein 1)
- CXCL10 (C-X-C motif chemokine ligand 10)
- CKLF (chemokine like factor)
- LAPTM4B (lysosomal protein transmembrane 4 beta)
- CXCL8 (C-X-C motif chemokine ligand 8)
- ATF3 (activating transcription factor 3)
- F12 (coagulation factor XII)
- IFITM1 (interferon induced transmembrane protein 1)
- TARP (TCR gamma alternate reading frame protein)
- CCR7 (C-C motif chemokine receptor 7)
- SRGN (serglycin)
- FOSB (FosB proto-oncogene, AP-1 transcription factor subunit)
- GRIA2 (glutamate ionotropic receptor AMPA type subunit 2)
- EGR1 (early growth response 1)
- C1QTNF3 (C1q and TNF related 3)
- PTGS1 (prostaglandin-endoperoxide synthase 1)
- STC1 (stanniocalcin 1)
- ALDH5A1 (aldehyde dehydrogenase 5 family member A1)
- CFB (complement factor B)
- CD3E (CD3 epsilon subunit of T-cell receptor complex)
- SH2D1A (SH2 domain containing 1A)
- ZSCAN18 (zinc finger and SCAN domain containing 18)
- CFD (complement factor D)
- ADH1B (alcohol dehydrogenase 1B (class I), beta polypeptide)
- ASAH1 (N-acylsphingosine amidohydrolase 1)
- GOLM1 (golgi membrane protein 1)
- LAMP3 (lysosome associated membrane protein 3)
- MXRA7 (matrix remodeling associated 7)
- IL2RG (interleukin 2 receptor subunit gamma)
- TYROBP (transmembrane immune signaling adaptor TYROBP)
- CES1 (carboxylesterase 1)
- CRIP1 (cysteine rich protein 1)
- CPD (carboxypeptidase D)
- AQP9 (aquaporin 9)
- CD2 (CD2 molecule)
- TRAC (T cell receptor alpha constant)
- ASPN (asporin)
- PLXNA3 (plexin A3)
- KCND3 (potassium voltage-gated channel subfamily D member 3)
- TRBC1 (T cell receptor beta constant 1)
- WSB1 (WD repeat and SOCS box containing 1)
- SOX9 (SRY-box transcription factor 9)
- FYN (FYN proto-oncogene, Src family tyrosine kinase)
- CRTAP (cartilage associated protein)
- ENPEP (glutamyl aminopeptidase)
- AQP1 (aquaporin 1 (Colton blood group))
- SPON1 (spondin 1)
- TRD (T cell receptor delta locus)
- ID4 (inhibitor of DNA binding 4)
- TNFAIP3 (TNF alpha induced protein 3)
- NTS (neurotensin)
- ACKR1 (atypical chemokine receptor 1 (Duffy blood group))
- HCAR3 (hydroxycarboxylic acid receptor 3)
- ROBO1 (roundabout guidance receptor 1)
- AZGP1 (alpha-2-glycoprotein 1, zinc-binding)
- TM4SF1 (transmembrane 4 L six family member 1)
- HSPB8 (heat shock protein family B (small) member 8)
- P4HTM (prolyl 4-hydroxylase, transmembrane)
- CPB1 (carboxypeptidase B1)
- PLAT (plasminogen activator, tissue type)
- CHRDL1 (chordin like 1)
- IL7R (interleukin 7 receptor)
- CXCL13 (C-X-C motif chemokine ligand 13)
- RHOV (ras homolog family member V)
- AMFR (autocrine motility factor receptor)
- CLU (clusterin)
- TAPBP (TAP binding protein)
- CLDN10 (claudin 10)
- CHI3L1 (chitinase 3 like 1)
- LAMP2 (lysosome associated membrane protein 2)
- COL6A1 (collagen type VI alpha 1 chain)
- PSME1 (proteasome activator subunit 1)
- LAMP1 (lysosome associated membrane protein 1)
- MICAL2 (microtubule associated monooxygenase, calponin and LIM domain containing 2)
- NDUFA7 (NADH:ubiquinone oxidoreductase subunit A7)
- OLR1 (oxidized low density lipoprotein receptor 1)
- EMP3 (epithelial membrane protein 3 (MAM blood group))
- MYCN (MYCN proto-oncogene, bHLH transcription factor)
- GUK1 (guanylate kinase 1)
- HACD1 (3-hydroxyacyl-CoA dehydratase 1)
- IFI6 (interferon alpha inducible protein 6)
- LCN2 (lipocalin 2)

Down-regulated or lower (85):
- CALML3 (calmodulin like 3)
- NOP56 (NOP56 ribonucleoprotein)
- PIP4K2B (phosphatidylinositol-5-phosphate 4-kinase type 2 beta)
- SWAP70 (switching B cell complex subunit SWAP70)
- EIF3F (eukaryotic translation initiation factor 3 subunit F)
- RAE1 (ribonucleic acid export 1)
- RGS2 (regulator of G protein signaling 2)
- RASSF2 (Ras association domain family member 2)
- KRT15 (keratin 15)
- CACYBP (calcyclin binding protein)
- PSMG1 (proteasome assembly chaperone 1)
- CLTC (clathrin heavy chain)
- EEF1D (eukaryotic translation elongation factor 1 delta)
- EZH2 (enhancer of zeste 2 polycomb repressive complex 2 subunit)
- JCHAIN (joining chain of multimeric IgA and IgM)
- CX3CR1 (C-X3-C motif chemokine receptor 1)
- ARFIP2 (ARF interacting protein 2)
- MKNK2 (MAPK interacting serine/threonine kinase 2)
- SNRPB (small nuclear ribonucleoprotein polypeptides B and B1)
- NEFL (neurofilament light chain)
- TOP2A (DNA topoisomerase II alpha)
- ATP1B1 (ATPase Na+/K+ transporting subunit beta 1)
- TIMM9 (translocase of inner mitochondrial membrane 9)
- JMJD6 (jumonji domain containing 6, arginine demethylase and lysine hydroxylase)
- RPL37A (ribosomal protein L37a)
- PCLAF (PCNA clamp associated factor)
- MAPKAPK2 (MAPK activated protein kinase 2)
- MELK (maternal embryonic leucine zipper kinase)
- HSPA8 (heat shock protein family A (Hsp70) member 8)
- TXLNA (taxilin alpha)
- CHORDC1 (cysteine and histidine rich domain containing 1)
- TLE4 (TLE family member 4, transcriptional corepressor)
- KRT17 (keratin 17)
- IPO7 (importin 7)
- ASPM (assembly factor for spindle microtubules)
- NUP50 (nucleoporin 50)
- KIF14 (kinesin family member 14)
- DCK (deoxycytidine kinase)
- CAP1 (cyclase associated actin cytoskeleton regulatory protein 1)
- PUF60 (poly(U) binding splicing factor 60)
- PROM1 (prominin 1)
- LTF (lactotransferrin)
- SUV39H1 (SUV39H1 histone lysine methyltransferase)
- PUM1 (pumilio RNA binding family member 1)
- KRT81 (keratin 81)
- KLK5 (kallikrein related peptidase 5)
- CD164 (CD164 molecule)
- CXCL14 (C-X-C motif chemokine ligand 14)
- SLC5A3 (solute carrier family 5 member 3)
- XIST (X inactive specific transcript)
- TES (testin LIM domain protein)
- CDC20 (cell division cycle 20)
- DDIT4 (DNA damage inducible transcript 4)
- DEGS1 (delta 4-desaturase, sphingolipid 1)
- OXA1L (OXA1L mitochondrial inner membrane insertase)
- MRPL12 (mitochondrial ribosomal protein L12)
- COPB1 (coat protein complex I subunit beta 1)
- IVNS1ABP (influenza virus NS1A binding protein)
- PPP3CA (protein phosphatase 3 catalytic subunit alpha)
- PCNA (proliferating cell nuclear antigen)
- HSP90AB1 (heat shock protein 90 alpha family class B member 1)
- ITPKB (inositol-trisphosphate 3-kinase B)
- YWHAE (tyrosine 3-monooxygenase/tryptophan 5-monooxygenase activation protein epsilon)
- SNRPB2 (small nuclear ribonucleoprotein polypeptide B2)
- PLCL2 (phospholipase C like 2)
- KPNA2 (karyopherin subunit alpha 2)
- DNAJA1 (DnaJ heat shock protein family (Hsp40) member A1)
- ACBD3 (acyl-CoA binding domain containing 3)
- EIF3M (eukaryotic translation initiation factor 3 subunit M)
- SERPINB5 (serpin family B member 5)
- YTHDF1 (YTH N6-methyladenosine RNA binding protein F1)
- HEATR1 (HEAT repeat containing 1)
- HSPH1 (heat shock protein family H (Hsp110) member 1)
- KRT14 (keratin 14)
- TYMS (thymidylate synthetase)
- NVL (nuclear VCP like)
- ABCF3 (ATP binding cassette subfamily F member 3)
- CCNB2 (cyclin B2)
- PSMG2 (proteasome assembly chaperone 2)
- G3BP1 (G3BP stress granule assembly factor 1)
- SLC25A6 (solute carrier family 25 member 6)
- TFAP2C (transcription factor AP-2 gamma)
- YWHAB (tyrosine 3-monooxygenase/tryptophan 5-monooxygenase activation protein beta)
- CD24 (CD24 molecule)
- KRT7 (keratin 7)
